Organism: Homo sapiens
Source: Enrichr library Diabetes Perturbations GEO 2022
Set type: genes differentially expressed in disease samples or models against controls
Resource: https://appyters.maayanlab.cloud/#/Gene_Expression_T2D_Signatures

Down-regulated or lower (220):
ABCA2, ABCB9, ABCD1, ACAD11, ACADL, ACADVL, ACOT13, ACSM3, ADAMTSL5, ADCK1, ADIG, AGPAT2, AIFM1, AK4, AKAP1, ALAS1, ALDH5A1, AQP11, ARHGAP15, ASPA, ATAD3A, ATP1B4, ATP2B3, CCNJL, CD36,
CDK18, CDS1, CHST8, CIAPIN1, CIDEA, CKMT2, CMC2, CMSS1, COQ5, COQ6, COX10, COX4I1, COX5A, COX6A1, COXFA4, CPN1, CPT2, CTSF, CYCS, CYTH1, DAP3, DDT, DECR1, DHRS11, DLAT,
DLD, DLST, DNAJC15, DNAJC28, ECI2, ENDOG, EPHX2, ESRRB, ETFDH, ETHE1, FADS6, FAHD1, FAM185A, FAM20B, FBXO44, FDX1, FGF9, FMC1, FNDC5, GCA, GDPD1, GFM1, GLRX, GLRX5, GNB5,
GOT1, GPX6, GSTK1, GUF1, HCCS, HIBCH, HPDL, HSDL2, HSPA4L, IDNK, IL15, KCNG4, KCNK1, KGD4, KYAT3, LDHD, LPGAT1, LRG1, MAGIX, MAVS, MDGA1, MDH1, MIF, MIMS1, MPC2,
MRM1, MRPL12, MRPL19, MRPL34, MRPL4, MRPL45, MRPL47, MRPS27, MSRB2, MTERF2, MTFP1, MTX2, MYBPH, NCEH1, NDC1, NDUFA1, NDUFA5, NDUFA8, NDUFA9, NDUFAB1, NDUFAF1, NDUFAF6, NDUFB10, NDUFB8, NDUFS6,
NDUFS8, NME1, NT5DC2, NT5M, NTNG2, NUDT7, NUDT8, P2RY1, PANK1, PAQR4, PAQR9, PDHB, PDHX, PDSS1, PEX11A, PFKFB2, PHYH, PLBD1, PLIN5, PM20D2, PNPLA2, PPA2, PPARGC1A, PPIF, PPIP5K1,
PPP3CC, PRDX2, PRDX5, PRDX6, PTCD2, PTGES2, PTGR2, PTPRK, QRSL1, RANGRF, RAP1GAP2, RAVER2, RBPMS2, RCAN2, RETSAT, RMDN1, RSAD1, RTN4IP1, S1PR1, SCP2, SDHB, SDHD, SH2D4A, SIRT3, SLC15A5,
SLC16A1, SLC1A1, SLC25A20, SLC25A22, SLC25A34, SLC25A39, SLC41A1, SLC60A1, SMIM3, SUPV3L1, TACO1, TANGO2, TCN2, TIMM21, TIMM44, TIMP4, TM6SF1, TMEM143, TMEM178B, TMEM184A, TMEM218, TMEM229B, TMEM25, TMEM266, TMEM37,
TMEM50B, TMEM52, TMEM70, TMX2, TNFAIP2, TNFSF10, TOMM5, TRMT2B, TSTD3P, TTC19, TTL, TUFM, UBIAD1, UCP3, UQCC1, UQCRFS1, VEGFB, VOPP1, YARS2, YBX2

Gene list: GSE40439 PGC-1Tg Mm Chip Muscle
Study: GSE40439
